# CPC012 ASC 24H-BRD-K63954456-10.0

Organism: Homo sapiens
Source: Enrichr library LINCS L1000 Chem Pert
Set type: genes differentially expressed after treatment with a drug or compound
Resource: https://clue.io/

Up-regulated or higher (32):
- DUSP7 (dual specificity phosphatase 7)
- CNDP2 (carnosine dipeptidase 2)
- ANGPT2 (angiopoietin 2)
- DPF2 (double PHD fingers 2)
- C6orf15 (chromosome 6 open reading frame 15)
- CHML (CHM like Rab escort protein)
- TRAK2 (trafficking kinesin protein 2)
- SLC4A5 (solute carrier family 4 member 5)
- ZBTB35 (zinc finger and BTB domain containing 35)
- CRELD2 (CRELD disulfide isomerase 2)
- SNHG20 (small nucleolar RNA host gene 20)
- ARHGAP35 (Rho GTPase activating protein 35)
- PRPF4 (pre-mRNA splicing tri-snRNP complex factor PRPF4)
- DPY19L2P2 (DPY19L2 pseudogene 2)
- ART3 (ADP-ribosyltransferase 3 (inactive))
- PACSIN2 (protein kinase C and casein kinase substrate in neurons 2)
- HDGFL3 (HDGF like 3)
- DCTN1 (dynactin subunit 1)
- PAPPA2 (pappalysin 2)
- ACHE (acetylcholinesterase (Yt blood group))
- CCNC (cyclin C)
- HIPK3 (homeodomain interacting protein kinase 3)
- ATP2B4 (ATPase plasma membrane Ca2+ transporting 4)
- CD86 (CD86 molecule)
- ATP6V1E1 (ATPase H+ transporting V1 subunit E1)
- NPAS1 (neuronal PAS domain protein 1)
- PMM2 (phosphomannomutase 2)
- MAPRE3 (microtubule associated protein RP/EB family member 3)
- NR4A1 (nuclear receptor subfamily 4 group A member 1)
- KIRREL1 (kirre like nephrin family adhesion molecule 1)
- DTNB (dystrobrevin beta)
- PPP1R26 (protein phosphatase 1 regulatory subunit 26)

Down-regulated or lower (58):
- ABR (ABR activator of RhoGEF and GTPase)
- ADCY7 (adenylate cyclase 7)
- AFM (afamin)
- ALDH7A1 (aldehyde dehydrogenase 7 family member A1)
- ARHGEF18 (Rho/Rac guanine nucleotide exchange factor 18)
- ASS1 (argininosuccinate synthase 1)
- ATP9A (ATPase phospholipid transporting 9A)
- ATRAID (all-trans retinoic acid induced differentiation factor)
- C6orf62 (chromosome 6 open reading frame 62)
- CALM1 (calmodulin 1)
- CCDC15 (coiled-coil domain containing 15)
- CD33 (CD33 molecule)
- CD7 (CD7 molecule)
- CDC14B (cell division cycle 14B)
- CDK5RAP3 (CDK5 regulatory subunit associated protein 3)
- CHEK1 (checkpoint kinase 1)
- CMPK1 (cytidine/uridine monophosphate kinase 1)
- CNOT3 (CCR4-NOT transcription complex subunit 3)
- CNOT8 (CCR4-NOT transcription complex subunit 8)
- COCH (cochlin)
- COLGALT2 (collagen beta(1-O)galactosyltransferase 2)
- COPS7B (COP9 signalosome subunit 7B)
- COPS8 (COP9 signalosome subunit 8)
- CPNE3 (copine 3)
- CPOX (coproporphyrinogen oxidase)
- CRISP1 (cysteine rich secretory protein 1)
- CSH1 (chorionic somatomammotropin hormone 1)
- CSNK1A1 (casein kinase 1 alpha 1)
- CXCR1 (C-X-C motif chemokine receptor 1)
- CXCR3 (C-X-C motif chemokine receptor 3)
- DAPK2 (death associated protein kinase 2)
- DDX19A (DEAD-box helicase 19A)
- DLEC1 (DLEC1 cilia and flagella associated protein)
- DUSP4 (dual specificity phosphatase 4)
- DYRK1B (dual specificity tyrosine phosphorylation regulated kinase 1B)
- EHMT1 (euchromatic histone lysine methyltransferase 1)
- ENPP1 (ectonucleotide pyrophosphatase/phosphodiesterase 1)
- FBXO9 (F-box protein 9)
- FSTL3 (follistatin like 3)
- GAL3ST1 (galactose-3-O-sulfotransferase 1)
- GMNN (geminin DNA replication inhibitor)
- GRM2 (glutamate metabotropic receptor 2)
- HMGCR (3-hydroxy-3-methylglutaryl-CoA reductase)
- IFI44L (interferon induced protein 44 like)
- IGFBP1 (insulin like growth factor binding protein 1)
- JUN (Jun proto-oncogene, AP-1 transcription factor subunit)
- LHX1 (LIM homeobox 1)
- METRN (meteorin, glial cell differentiation regulator)
- MNAT1 (MNAT1 component of CDK activating kinase)
- MRM1 (mitochondrial rRNA methyltransferase 1)
- MTCL1 (microtubule crosslinking factor 1)
- NPEPL1 (aminopeptidase like 1)
- PAK4 (p21 (RAC1) activated kinase 4)
- PTPN21 (protein tyrosine phosphatase non-receptor type 21)
- PWP1 (PWP1 homolog, endonuclein)
- RAB4A (RAB4A, member RAS oncogene family)
- ZDHHC6 (zDHHC palmitoyltransferase 6)
- ZNF492 (zinc finger protein 492)
